isradipine-3129
Homo sapiens, Harmonizome dataset CMAP Signatures of Differentially Expressed Genes for Small Molecules

Set type: small molecule perturbation
Association: gene-small molecule associations by differential expression of gene following small molecule perturbation
Measurement: gene expression by microarray

Increased expression (100):
- RCN3 (reticulocalbin 3)
- TNP2 (transition protein 2)
- RECQL5 (RecQ like helicase 5)
- PDE4DIP (phosphodiesterase 4D interacting protein)
- ZIC3 (Zic family zinc finger 3)
- KIAA0319L (KIAA0319 like)
- COL4A3 (collagen type IV alpha 3 chain)
- RGS14 (regulator of G protein signaling 14)
- KSR1 (kinase suppressor of ras 1)
- GART (phosphoribosylglycinamide formyltransferase, phosphoribosylglycinamide synthetase, phosphoribosylaminoimidazole synthetase)
- MBP (myelin basic protein)
- RBPMS (RNA binding protein, mRNA processing factor)
- IFT27 (intraflagellar transport 27)
- MAP4 (microtubule associated protein 4)
- AGT (angiotensinogen)
- KHDRBS3 (KH RNA binding domain containing, signal transduction associated 3)
- PLPP3 (phospholipid phosphatase 3)
- SOX13 (SRY-box transcription factor 13)
- RXRB (retinoid X receptor beta)
- INO80B (INO80 complex subunit B)
- APBB2 (amyloid beta precursor protein binding family B member 2)
- PDE2A (phosphodiesterase 2A)
- KCNQ1 (potassium voltage-gated channel subfamily Q member 1)
- TESMIN (testis expressed metallothionein like protein)
- YPEL1 (yippee like 1)
- PPP2R3B (protein phosphatase 2 regulatory subunit B''beta)
- IFITM1 (interferon induced transmembrane protein 1)
- PPIL2 (peptidylprolyl isomerase like 2)
- NTNG1 (netrin G1)
- MIR9-1HG (MIR9-1 host gene)
- CCDC33 (coiled-coil domain containing 33)
- PLIN2 (perilipin 2)
- ACBD4 (acyl-CoA binding domain containing 4)
- BCL2L1 (BCL2 like 1)
- RIBC2 (RIB43A domain with coiled-coils 2)
- DOK3 (docking protein 3)
- ESR1 (estrogen receptor 1)
- BMP7 (bone morphogenetic protein 7)
- OR2H2 (olfactory receptor family 2 subfamily H member 2)
- ZNF362 (zinc finger protein 362)
- TMEM51 (transmembrane protein 51)
- MAN1A2 (mannosidase alpha class 1A member 2)
- IL12RB2 (interleukin 12 receptor subunit beta 2)
- DNMT3A (DNA methyltransferase 3 alpha)
- RIMS3 (regulating synaptic membrane exocytosis 3)
- GAS6 (growth arrest specific 6)
- ITGB3 (integrin subunit beta 3)
- IL7R (interleukin 7 receptor)
- CNNM4 (cyclin and CBS domain divalent metal cation transport mediator 4)
- ADAMTS12 (ADAM metallopeptidase with thrombospondin type 1 motif 12)
- IZUMO4 (IZUMO family member 4)
- IL1A (interleukin 1 alpha)
- SCAND2P (SCAN domain containing 2 pseudogene)
- TPMT (thiopurine S-methyltransferase)
- TNK1 (tyrosine kinase non receptor 1)
- GABRR2 (gamma-aminobutyric acid type A receptor subunit rho2)
- PCDHGA8 (protocadherin gamma subfamily A, 8)
- FN1 (fibronectin 1)
- BTN2A2 (butyrophilin subfamily 2 member A2)
- CACNG1 (calcium voltage-gated channel auxiliary subunit gamma 1)
- AP5S1 (adaptor related protein complex 5 subunit sigma 1)
- GRB7 (growth factor receptor bound protein 7)
- ENDOD1 (endonuclease domain containing 1)
- C11orf16 (chromosome 11 open reading frame 16)
- COL7A1 (collagen type VII alpha 1 chain)
- YLPM1 (YLP motif containing 1)
- SPINT1 (serine peptidase inhibitor, Kunitz type 1)
- CHRNE (cholinergic receptor nicotinic epsilon subunit)
- MTHFR (methylenetetrahydrofolate reductase)
- MT1M (metallothionein 1M)
- PLCB1 (phospholipase C beta 1)
- FLJ11710
- THBS1 (thrombospondin 1)
- ALG12 (ALG12 alpha-1,6-mannosyltransferase)
- ALDOB (aldolase, fructose-bisphosphate B)
- CAMKV (CaM kinase like vesicle associated)
- OR7E47P (olfactory receptor family 7 subfamily E member 47 pseudogene)
- MAP1A (microtubule associated protein 1A)
- TBX2 (T-box transcription factor 2)
- TESK1 (testis associated actin remodelling kinase 1)
- PBX2 (PBX homeobox 2)
- HES1 (hes family bHLH transcription factor 1)
- ADAM28 (ADAM metallopeptidase domain 28)
- SH2D4A (SH2 domain containing 4A)
- HLCS (holocarboxylase synthetase)
- MEAK7 (MTOR associated protein MEAK7)
- EYA1 (EYA transcriptional coactivator and phosphatase 1)
- C19orf73 (chromosome 19 open reading frame 73)
- UTS2 (urotensin 2)
- GPATCH4 (G-patch domain containing 4 (gene/pseudogene))
- APOM (apolipoprotein M)
- HMG20B (high mobility group 20B)
- FAM120C (family with sequence similarity 120 member C)
- GP2 (glycoprotein 2)
- RNASE4 (ribonuclease A family member 4)
- KCNJ5 (potassium inwardly rectifying channel subfamily J member 5)
- SRR (serine racemase)
- ICAM1 (intercellular adhesion molecule 1)
- IL12RB1 (interleukin 12 receptor subunit beta 1)
- DCAF15 (DDB1 and CUL4 associated factor 15)

Decreased expression (96):
- ALG3 (ALG3 alpha-1,3- mannosyltransferase)
- ARL15 (ARF like GTPase 15)
- ATAD5 (ATPase family AAA domain containing 5)
- ATP6V0E2 (ATPase H+ transporting V0 subunit e2)
- B4GALT2 (beta-1,4-galactosyltransferase 2)
- BAHCC1 (BAH domain and coiled-coil containing 1)
- C12orf43 (chromosome 12 open reading frame 43)
- C1orf216 (chromosome 1 open reading frame 216)
- C1RL (complement C1r subcomponent like)
- CA5BP1 (carbonic anhydrase 5B pseudogene 1)
- CAPN1 (calpain 1)
- CAPN15 (calpain 15)
- CD180 (CD180 molecule)
- CILK1 (ciliogenesis associated kinase 1)
- CLTCL1 (clathrin heavy chain like 1)
- CRADD (CARD and death domain containing adaptor protein)
- CWF19L1 (CWF19 like cell cycle control factor 1)
- CYSLTR1 (cysteinyl leukotriene receptor 1)
- DDX31 (DEAD-box helicase 31)
- DEPDC5 (DEP domain containing 5, GATOR1 subcomplex subunit)
- EGR2 (early growth response 2)
- ENAH (ENAH actin regulator)
- ERN2 (endoplasmic reticulum to nucleus signaling 2)
- ETV4 (ETS variant transcription factor 4)
- FOSB (FosB proto-oncogene, AP-1 transcription factor subunit)
- FOXN2 (forkhead box N2)
- GAMT (guanidinoacetate N-methyltransferase)
- GATC (glutamyl-tRNA amidotransferase subunit C)
- GSTA4 (glutathione S-transferase alpha 4)
- GSTM2 (glutathione S-transferase mu 2)
- HCAR3 (hydroxycarboxylic acid receptor 3)
- HDAC9 (histone deacetylase 9)
- IDI2-AS1 (IDI2 antisense RNA 1)
- INTS14 (integrator complex subunit 14)
- KIF13B (kinesin family member 13B)
- KLF13 (KLF transcription factor 13)
- LAIR2 (leukocyte associated immunoglobulin like receptor 2)
- LATS1 (large tumor suppressor kinase 1)
- LDAF1 (lipid droplet assembly factor 1)
- LINC00115 (long independently transcribed non-coding RNA 115)
- MBIP (MAP3K12 binding inhibitory protein 1)
- MCRS1 (microspherule protein 1)
- MED15 (mediator complex subunit 15)
- METTL2B (methyltransferase 2B, tRNA N3-cytidine)
- MKRN3 (makorin ring finger protein 3)
- MOGS (mannosyl-oligosaccharide glucosidase)
- MRPL44 (mitochondrial ribosomal protein L44)
- MX1 (MX dynamin like GTPase 1)
- MXD3 (MAX dimerization protein 3)
- MYBPH (myosin binding protein H)
- MYO1E (myosin IE)
- NAA80 (N-alpha-acetyltransferase 80, NatH catalytic subunit)
- NACA2 (nascent polypeptide associated complex subunit alpha 2)
- NDE1 (nudE neurodevelopment protein 1)
- NFE2L3 (NFE2 like bZIP transcription factor 3)
- NKRF (NFKB repressing factor)
- NLK (nemo like kinase)
- NMB (neuromedin B)
- NR1H3 (nuclear receptor subfamily 1 group H member 3)
- NT5DC3 (5'-nucleotidase domain containing 3)
- NXPE3 (neurexophilin and PC-esterase domain family member 3)
- PAQR4 (progestin and adipoQ receptor family member 4)
- PDK1 (pyruvate dehydrogenase kinase 1)
- PITX2 (paired like homeodomain 2)
- PJA1 (praja ring finger ubiquitin ligase 1)
- PNMA1 (PNMA family member 1)
- PRR3 (proline rich 3)
- PWAR5 (Prader Willi/Angelman region RNA 5)
- RHOBTB2 (Rho related BTB domain containing 2)
- RPA4 (replication protein A4)
- SALL2 (spalt like transcription factor 2)
- SCD5 (stearoyl-CoA desaturase 5)
- SLC15A3 (solute carrier family 15 member 3)
- SLC17A5 (solute carrier family 17 member 5)
- SLC17A9 (solute carrier family 17 member 9)
- SLC29A3 (solute carrier family 29 member 3)
- SMPD2 (sphingomyelin phosphodiesterase 2)
- SMR3A (submaxillary gland androgen regulated protein 3A)
- ST8SIA4 (ST8 alpha-N-acetyl-neuraminide alpha-2,8-sialyltransferase 4)
- STAR (steroidogenic acute regulatory protein)
- TERT (telomerase reverse transcriptase)
- THBS4 (thrombospondin 4)
- TMEM53 (transmembrane protein 53)
- TRABD (TraB domain containing)
- TRAF2 (TNF receptor associated factor 2)
- TRPV2 (transient receptor potential cation channel subfamily V member 2)
- TSPOAP1 (TSPO associated protein 1)
- TWSG1 (twisted gastrulation BMP signaling modulator 1)
- VSIG10 (V-set and immunoglobulin domain containing 10)
- VSIG4 (V-set and immunoglobulin domain containing 4)
- ZBTB10 (zinc finger and BTB domain containing 10)
- ZBTB6 (zinc finger and BTB domain containing 6)
- ZNF426 (zinc finger protein 426)
- ZNF480 (zinc finger protein 480)
- ZNF787 (zinc finger protein 787)
- ZSCAN31 (zinc finger and SCAN domain containing 31)
